Set: CPC012 A375 6H-mls-0425590.0001-10.0
Species: Homo sapiens
Database: Enrichr library LINCS L1000 Chem Pert
Set type: genes differentially expressed after treatment with a drug or compound
Resource: https://clue.io/

Up-regulated or higher (8):
PTK2B ASRGL1 APOE ZC3H7B NRG1 DICER1 IGHM SIRT3

Down-regulated or lower (14):
AKT1, BHLHE40, BPIFA1, CD24, CDKN2D, CES2, EBP, FAM234B, FBXO11, HLA-DMA, HYAL4, NRCAM, TMCO1, ZNF862
